Organism: Homo sapiens
Source: Enrichr library RummaGEO DrugPerturbations 2025
Set type: genes differentially expressed after treatment with a drug or compound
Resource: https://rummageo.com/

Up-regulated or higher (1708):
AARS1, ABCC3, ABHD16A, ABTB1, ACAA1, ACADVL, ACAP3, ACE2, ACHE, ACO2, ACOX3, ACP3, ACSL5, ACTL10, ACTN4, ACTR1B, ACVRL1, ADAM15, ADAMTSL2, ADAP1, ADAR, ADCY6, ADCY9, ADGRF4, ADI1,
ADM, ADM2, ADRM1, AFAP1, AGR2, AGRN, AIFM2, AK1, AKIRIN1, AKT1, ALOX12B, AMOTL1, AMTN, ANK1, ANPEP, ANXA1, ANXA6, ANXA7, AP2S1, APBA2, APBB1IP, APCDD1, APH1A, APOBEC3H, APOBR,
APOD, APOL1, APOL2, APOL3, APOL4, APOL6, AQP3, ARAP1, ARF5, ARHGAP25, ARHGAP31, ARHGEF16, ARHGEF26, ARHGEF37, ARHGEF5, ARHGEF9, ARL4D, ARL6IP4, ARMC12, ARMCX6, ARPC3, ARRDC1, ARRDC3, ARSA, ASAP3,
ASCC2, ASCL2, ASF1B, ASMTL, ASPHD2, ASS1, ATAD3A, ATAD3B, ATF4, ATF7-NPFF, ATL1, ATOSB, ATP10D, ATP1A4, ATP2A1, ATP5F1E, ATP5ME, ATP5MF, ATP5MG, ATP5MK, ATP6V0B, ATP6V0D1, ATP6V1C2, ATP6V1F, AUP1,
AUTS2, B2M, B3GALT4, B3GNT2, B4GALT1, B4GALT5, BABAM1, BACC1, BAMBI, BATF2, BAX, BBC3, BBLN, BCAR1, BCL11B, BCL2L1, BCL2L14, BCL7A, BCL7B, BEND7, BEX3, BICD2, BICDL1, BICDL2, BICRA,
BIK, BIN3, BIRC3, BIVM-ERCC5, BLOC1S1, BLVRB, BNIPL, BOLA2B, BRD1, BRINP1, BRK1, BRME1, BSCL2, BSDC1, BST2, BTC, BTG1, BTG2, BTG3, BTN3A1, BTN3A2, BTN3A3, BUD13, C11orf52, C11orf98,
C12orf57, C19orf38, C19orf53, C1orf116, C1orf122, C1orf226, C1QL1, C1RL, C2CD4A, C3, C4A, C4orf33, C5orf15, C6orf47, C9orf152, C9orf78, CA1, CA4, CABIN1, CACNA1H, CALB2, CALCOCO2, CALHM3, CALM3, CALML4,
CALML5, CALR, CANT1, CAPN8, CAPNS1, CARD16, CARD6, CARHSP1, CASP1, CASP10, CASP4, CASP7, CBFA2T3, CC2D1A, CCDC159, CCDC167, CCDC32, CCDC57, CCDC69, CCDC71L, CCHCR1, CCL17, CCL22, CCL28, CCL3,
CCL5, CCN2, CCN3, CCND3, CCNP, CD151, CD163L1, CD274, CD276, CD2BP2, CD63, CD68, CD7, CD70, CD74, CD9, CD99, CDC14A, CDC42BPG, CDC45, CDC6, CDIPT, CDK14, CDK16, CDK2AP1,
CDK5RAP3, CDK9, CDKN2A, CDKN2B, CDKN2C, CDPF1, CDS2, CDT1, CEACAM1, CEBPB, CEBPD, CEL, CENPT, CENPX, CEP170B, CEP20, CES5A, CFAP54, CFB, CHAF1B, CHAMP1, CHCHD1, CHEK2, CHLSN, CHPT1,
CHRFAM7A, CHRM1, CHST14, CHST15, CHST3, CIB1, CITED2, CKAP4, CKMT1A, CKMT1B, CLCN7, CLDN1, CLDN3, CLDN4, CLDN7, CLEC2A, CLEC7A, CLIC1, CLIC2, CLIC3, CLIC5, CLTB, CMPK2, CNFN, CNKSR1,
CNOT12, CNPY2, CNRIP1, COA3, COL17A1, COL4A2, COL4A6, COL6A1, COL6A2, COL9A3, COMMD4, COMMD9, COPB1, COPE, COPG2, COPS8, COPS9, CORO1B, CORO7-PAM16, COX17, COX19, COX5B, COX6A1, COX6B1, COX7A2,
COX7B, COX7C, COX8A, CP, CPNE5, CPSF7, CREB3L4, CRELD2, CRYAB, CRYL1, CSAG1, CSAG2, CSAG3, CSE1L, CSK, CSNK1A1, CST3, CSTA, CTIF, CTNNA1, CTNNBIP1, CTSB, CTSD, CTSE, CTSF,
CTSH, CTSS, CTTN, CXCL10, CXCL11, CXCL8, CXCL9, CXCR4, CXXC1, CXXC4, CYB5A, CYP1B1, CYP2J2, CYP2W1, CYP4B1, CYP4F12, CYTH1, DAB2IP, DAPK2, DAPK3, DAPP1, DCAF15, DCP1B, DCTN2, DCTPP1,
DCUN1D3, DDAH2, DDIT4, DDIT4L, DDR1, DDX23, DDX24, DDX28, DDX39A, DDX60, DDX60L, DEFB1, DEGS1, DENND2A, DENND5A, DEPP1, DERL3, DGAT2, DGCR6L, DGKA, DHFR, DHRS1, DHRS3, DHX58, DIMT1,
DLG5, DLGAP4, DLX3, DMKN, DNAJB12, DNAJC30, DNASE2B, DNPEP, DNTTIP1, DOK4, DPM3, DPYD, DRAP1, DTL, DTX1, DTX3L, DUOX2, DUOXA1, DUS1L, DUSP10, DUSP12, DUSP22, DUSP3, DVL2, DYNC2I2,
DYNLL1, DYNLRB1, DYSF, E2F1, EBF4, ECE1, ECH1, ECHS1, ECI1, ECM1, EDF1, EEF1A2, EEF1D, EFHD1, EFHD2, EFNA1, EFS, EHD4, EIF1, EIF2B2, EIF3F, EIF4A1, EIF6, ELAPOR1, ELF3,
ELL3, ELMO3, ELOB, ELOVL1, ELOVL3, EMC6, EMP1, EMP2, ENSA, EPHB1, EPHB6, EPN1, EPS8L2, EPS8L3, ERAP1, ERAP2, ERC2, ERGIC3, ERLIN1, ERO1A, ESPNL, ETFB, ETHE1, ETS2, ETV3,
ETV7, EVA1B, EXO5, EXOC7, EXTL3, F11R, FAM162A, FAM222A, FAM229B, FAM32A, FAM3A, FAM3D, FAM43A, FAU, FAXDC2, FBF1, FBN1, FBXW5, FDPS, FDXR, FERMT3, FGFBP1, FGFR3, FHIP2B, FICD,
FKBP10, FKBP11, FKBP1A, FKBP8, FKBPL, FLII, FLT3LG, FMC1-LUC7L2, FMN1, FN1, FNDC4, FOLH1, FOSL2, FOXI1, FOXJ1, FOXN1, FOXP4, FRAT1, FRAT2, FUT3, FUT4, FXYD3, FZD1, FZD4, FZD9,
FZR1, G3BP2, GABARAP, GADD45GIP1, GAGE2E, GALNT12, GALNTL6, GANAB, GAPDH, GBP1, GBP4, GBP5, GDF15, GDI1, GDPD3, GET1-SH3BGR, GET4, GGT6, GIMAP2, GIMAP6, GINS2, GIPC1, GLCCI1, GLE1, GLMN,
GLMP, GNA11, GNA15, GNAI2, GNAS, GNB1, GNB2, GNG8, GOLGA2, GPAA1, GPAT2, GPATCH3, GPER1, GPNMB, GPR146, GPR35, GPRC5D, GPRIN1, GPT2, GPX1, GRAMD1B, GRB10, GRB7, GREP1, GRHL2,
GRIPAP1, GRN, GSC, GSDMB, GSN, GSTM1, GSTM3, GSTM5, GSTT1, GTF3A, GTF3C6, GTPBP1, GUCD1, GYS1, H1-0, H1-2, H1-4, H2AC19, H2AC6, H2AC7, H2AJ, H2AZ1, H2BC11, H2BC12, H2BC14,
H2BC18, H2BC21, H2BC4, H2BC5, H4C15, HABP4, HARS1, HAUS4, HAUS5, HDAC1, HDGF, HDGFL2, HELZ2, HEPH, HERC5, HERC6, HES4, HEXIM1, HEXIM2, HGD, HIKESHI, HINT1, HINT2, HIP1R, HIRIP3,
HLA-A, HLA-B, HLA-C, HLA-DMA, HLA-DMB, HLA-DPA1, HLA-DQB2, HLA-DRA, HLA-DRB1, HLA-DRB3, HLA-E, HLA-F, HLX, HMG20B, HMGB2, HMGN1, HMGN2, HMOX1, HOXA10, HOXB4, HOXB8, HR, HRNR, HS3ST3B1, HSD11B2,
HSDL2, HSH2D, HSP90B1, HSPA5, HSPA8, HTR3E, HYAL2, HYPK, ICMT, ICOSLG, ID1, ID2, ID3, ID4, IER2, IER3, IER5, IFI16, IFI27, IFI35, IFI44, IFI6, IFIH1, IFIT1, IFIT2,
IFIT3, IFIT5, IFITM1, IFITM2, IFITM3, IFNB1, IFNL1, IFNL2, IFNL3, IFNL4, IFT22, IFT27, IFT43, IFT52, IGFBP3, IGFBP6, IL10RB, IL15, IL17RC, IL22RA1, IL2RG, IL32, IL34, IL4I1, IL7R,
ILK, ILRUN, IMPDH2, INAVA, INPP5A, INSIG1, IQCJ-SCHIP1, IQSEC3, IRAK2, IRF1, IRF2, IRF7, IRF9, ISCA1, ISG15, ISG20, ISG20L2, ISOC2, ISY1-RAB43, ITGA3, ITGB4, ITIH4, ITM2B, ITPRIP, IVL,
JADE2, JAK2, JDP2, JOSD1, JUN, JUND, JUP, KANK3, KARS1, KCNG3, KCNJ12, KCNJ13, KCNJ18, KCNN4, KCTD10, KDM2A, KDM2B, KEAP1, KIAA0040, KIF1C, KIF22, KIF9, KLF4, KLHDC10, KLHDC7B,
KLHL1, KLK2, KRT10, KRT14, KRT16, KRT17, KRT18, KRT2, KRT36, KRT6A, KRT6B, KRT6C, KRT8, KRT80, KRTCAP2, KRTCAP3, KSR1, LAD1, LAMB3, LAMP3, LAMTOR2, LAMTOR4, LAMTOR5, LAPTM5, LASP1,
LCE5A, LCN2, LCP2, LDB2, LDLR, LDLRAD4, LENG9, LGALS3BP, LGALS4, LGALS9, LGMN, LIF, LIMK1, LMAN2, LMF2, LMNA, LMNB2, LMO2, LOC102724560, LOC112694756, LOC124905743, LONP1, LPCAT1, LPXN, LRATD1,
LRP1B, LRRC26, LRRC4C, LRRC52, LRRC57, LRRC8A, LRRN2, LSM7, LSR, LTBR, LY6D, LY6E, LY6G6C, MAB21L4, MACROH2A2, MAD1L1, MAFB, MAGEA2B, MAGED1, MAGED2, MAGED4B, MAGEF1, MAL2, MALSU1, MANF,
MAP1S, MAP2K7, MAP3K10, MAP3K14, MAP3K8, MAPK3, MAPKAPK3, MARCHF2, MARVELD1, MARVELD3, MAZ, MBOAT7, MCCC1, MCF2L, MCM3, MCM5, MCM7, MCRIP2, MCRS1, MDGA1, MDK, MEA1, MED11, MED30, MESD,
MESP1, MESP2, METTL9, MEX3D, MFSD2A, MGLL, MGMT, MICAL2, MICALL2, MIDN, MIIP, MISP, MISP3, MKNK2, MLEC, MNMIP1, MOB2, MOB3C, MOGAT3, MPDU1, MPIG6B, MPND, MPP2, MPP3, MPZL1,
MRFAP1, MRFAP1L1, MRPL10, MRPL13, MRPL4, MRPL40, MRPL49, MRPL53, MRPL57, MRPS11, MRPS24, MS4A13, MSL1, MSMB, MSRB2, MST1R, MT2A, MTA1, MTHFSD, MTLN, MTSS2, MUC13, MUC21, MVD, MVP,
MXD1, MXD3, MYBL2, MYBPC1, MYH14, MYL12B, MYL6, MYL6B, MYO1A, MYO1H, MYO9B, MYPOP, MZT2B, NAAA, NAALADL1, NAB2, NACC1, NCAPG, NCAPH2, NCF2, NCF4, NCKIPSD, NDUFA1, NDUFA11, NDUFA13,
NDUFA2, NDUFB1, NDUFB2, NDUFB4, NDUFB7, NDUFV2, NECAP2, NECTIN1, NECTIN2, NECTIN4, NEDD8, NELFB, NENF, NFE2L1, NFKB2, NFKBIA, NFKBIL1, NFKBIZ, NGFR, NHLRC1, NHSL3, NIBAN2, NICN1, NICOL1, NIM1K,
NINJ1, NKX3-1, NLRP2, NME2, NMI, NOCT, NOL12, NOL4, NOLC1, NOP10, NOP56, NOSIP, NPAS2, NPDC1, NPPC, NPTX1, NPW, NR1H2, NR3C1, NSFL1C, NSMCE3, NTN4, NTS, NUB1, NUDC,
NUDCD3, NUDT15, NUDT22, NUMA1, NUPR1, NXPE1, OAS1, OAS2, OAS3, OASL, OAZ1, OCEL1, OCLN, OGFR, OPTN, ORC6, ORMDL2, OS9, OSBPL10, OSBPL5, OSBPL7, OST4, OTUD1, OVCA2, P2RX5,
P2RX7, P2RY6, P3R3URF-PIK3R3, P4HA2, P4HB, PABPN1, PAGE1, PAGR1, PALM3, PAQR4, PARP10, PARP12, PARP14, PARP3, PARP9, PBXIP1, PCDH1, PCED1A, PCK2, PCLAF, PCNA, PCNX3, PCTP, PDCD7, PDCL3,
PDGFRA, PDIA3, PDIA4, PDLIM7, PDXP, PDZK1IP1, PEA15, PEF1, PERP, PET117, PEX11A, PEX19, PEX39, PFDN5, PFKL, PGAM4, PGAP6, PGC, PHETA1, PHF5A, PHLDA2, PHLDA3, PHPT1, PHRF1, PI16,
PI3, PIGQ, PIGR, PIMREG, PIN4, PITHD1, PITX1, PLA2G12A, PLA2G15, PLA2G2A, PLA2G4B, PLA2G4E, PLA2G4F, PLAAT2, PLAAT4, PLAUR, PLB1, PLCD3, PLCG2, PLD2, PLEKHA4, PLEKHA6, PLEKHA7, PLEKHG6, PLEKHJ1,
PLEKHM1, PLEKHM2, PLRG1, PLSCR1, PLXNA1, PLXNA2, PLXNA4, PLXNB2, PMAIP1, PMP22, PMVK, PODNL1, PODXL, PODXL2, POLA2, POLD1, POLD4, POLR2C, POLR2D, POLR2I, POLR2J, POLR2L, POM121C, POMGNT1, POMT1,
POP5, POTEF, PPA1, PPA2, PPDPF, PPIA, PPIB, PPP1R14B, PPP1R15A, PPP1R18, PPP1R1A, PPP1R36, PPP1R9B, PPP3CA, PPP6R2, PPT1, PPY, PRDX2, PRDX4, PRICKLE4, PRKCD, PRKCSH, PRMT6, PRPSAP1, PRR15,
PRR16, PRRT1B, PRRX2, PRSS23, PRSS27, PRSS53, PRTFDC1, PSENEN, PSKH1, PSMA4, PSMA5, PSMA6, PSMB10, PSMB4, PSMB8, PSMB9, PSMC1, PSMC3, PSMC3IP, PSMD2, PSMD8, PSME1, PSME2, PTAFR, PTGER4,
PTMA, PTMS, PTN, PTPN5, PTPRA, PTPRH, PTPRJ, PTPRR, PXDN, PYCR2, PYGO2, PYM1, QSOX1, R3HCC1, RAB1B, RAB24, RAB27B, RAB3B, RAB43, RAB5IF, RAB7B, RABEP2, RABL6, RAD23A, RAD54L,
RAET1E, RAET1G, RAET1L, RANBP1, RANBP3, RANBP3L, RAP2B, RAPGEF1, RAPGEFL1, RARG, RASAL1, RASD1, RASSF1, RASSF7, RBM38, RBM42, RBP4, RBX1, RCC1L, RCC2, RCN1, RCOR2, RDH10, RDH5, RECQL5,
REEP5, RETSAT, REXO2, RFC2, RFX6, RGPD1, RGPD5, RGS19, RGS2, RGS3, RGS9BP, RHBDD3, RHBDL2, RHEBL1, RHOC, RHOV, RIGI, RIN1, RING1, RIPK2, RIPOR2, RMI2, RNASE1, RNASEH2A, RNASEK,
RNF114, RNF149, RNF181, RNF187, RNF19B, RNF25, RNPEPL1, RNPS1, ROBO3, ROBO4, ROMO1, RPA3, RPL10A, RPL11, RPL12, RPL13A, RPL15, RPL18, RPL18A, RPL19, RPL21, RPL22L1, RPL23A, RPL26L1, RPL27,
RPL27A, RPL28, RPL29, RPL3, RPL30, RPL31, RPL32, RPL34, RPL35, RPL35A, RPL36, RPL36A, RPL36A-HNRNPH2, RPL37, RPL37A, RPL38, RPL39, RPL41, RPL8, RPLP0, RPLP1, RPLP2, RPN1, RPN2, RPP21,
RPS10, RPS11, RPS12, RPS13, RPS14, RPS15, RPS15A, RPS17, RPS18, RPS19, RPS19BP1, RPS2, RPS20, RPS21, RPS23, RPS24, RPS25, RPS26, RPS27, RPS27A, RPS27L, RPS28, RPS29, RPS3, RPS3A,
RPS4X, RPS5, RPS6, RPS6KA4, RPS6KC1, RPS8, RPS9, RPSA, RPUSD1, RRBP1, RSAD2, RSL24D1, RTL8A, RTN2, RTP4, RUFY4, RXRB, RXRG, S100A10, S100A11, S100A14, S100A4, S100A9, S100P, SAA2,
SACK1E, SAMD1, SAMD4B, SAMD9, SAMD9L, SAMHD1, SAP30L, SAR1A, SAXO2, SBDS, SBSN, SCAND1, SCARA3, SCGB1D1, SCN3A, SCNN1A, SCNN1G, SCO2, SCRIB, SCRN2, SDC1, SDC4, SDCBP2, SDF2L1, SDR16C5,
SDR9C7, SEC13, SEC14L2, SEC16B, SEC24C, SEC61G, SECTM1, SEH1L, SELENBP1, SELENOH, SELENOM, SELENOP, SELENOW, SEMA3B, SEMA4D, SEPTIN8, SEPTIN9, SERF2, SERINC2, SERPINA1, SERPINB8, SERPIND1, SF3B2, SFI1, SGF29,
SGSM3, SH2B1, SH3BGRL3, SH3GLB2, SH3KBP1, SHFL, SHMT1, SHROOM1, SHROOM2, SIRT5, SIVA1, SLC15A3, SLC16A9, SLC1A3, SLC1A5, SLC25A20, SLC25A29, SLC25A5, SLC28A3, SLC31A2, SLC33A1, SLC37A1, SLC38A1, SLC39A13, SLC39A7,
SLC44A4, SLC45A3, SLC50A1, SLC6A12, SLC6A19, SLC6A8, SLC71A1, SLC7A8, SLC9A8, SLCO2A1, SLCO4C1, SLPI, SLX1B, SMAD7, SMAGP, SMARCB1, SMARCD1, SMIM10L2B, SMIM31, SMIM5, SNAI1, SNPH, SNRNP40, SNRPD2, SNU13,
SNX11, SOAT2, SOCS1, SOD1, SOD2, SORD, SOX13, SOX9, SP100, SP140L, SP6, SP8, SPAM1, SPATA20, SPDEF, SPIC, SPINDOC, SPINT2, SPOP, SPTAN1, SQOR, SRP14, SSBP3, SSC5D, SSH3,
SSNA1, SSR2, SSR4, SSU72L6, ST14, ST20-MTHFS, ST3GAL4, ST6GAL1, ST6GALNAC1, ST6GALNAC2, STAP2, STARD10, STAT1, STAT3, STAT5A, STEAP1, STIM2, STK24, STK25, STK40, STS, STX12, STX19, STX1A, STYXL1,
SUGP1, SULT1A4, SUMF2, SUMO2, SURF4, SWI5, SYCE2, SYDE1, SYNC, SYNJ2BP-COX16, SZRD1, TAC3, TACC2, TACC3, TACSTD2, TADA3, TAF10, TALDO1, TANK, TAPBPL, TAX1BP1, TAX1BP3, TBC1D10A, TBC1D10B, TBC1D9B,
TBCA, TCEA3, TCEAL6, TCF19, TCF7L1, TCOF1, TCTA, TDRD7, TDRKH, TENT5A, TESK1, TEX19, TFF1, TGFA, TGM1, TGOLN2, THOC3, THOC7, TIMELESS, TIMM8B, TIPE3, TLDC2, TLE5, TLR3, TM4SF1,
TMA7, TMBIM1, TMED9, TMEM141, TMEM171, TMEM175, TMEM184B, TMEM191B, TMEM216, TMEM219, TMEM258, TMEM259, TMEM265, TMEM35B, TMEM37, TMEM41B, TMEM45B, TMEM54, TMEM59, TMEM63A, TMEM79, TMEM86A, TMEM9, TMSB10, TNF,
TNFAIP8, TNFRSF11A, TNFRSF12A, TNFRSF14, TNFRSF1A, TNFRSF1B, TNFSF10, TNIP1, TNN, TNS2, TNS4, TOB2, TOMM22, TONSL, TOR3A, TP53I3, TP53INP2, TP53TG3F, TPI1, TPM1, TPM4, TPT1, TPTEP2-CSNK1E, TRABD, TRAF1,
TRAF3, TRAFD1, TRANK1, TRAPPC5, TREX1, TRIM21, TRIM22, TRIM26, TRIM28, TRIM29, TRIM38, TRIM56, TRIM69, TRIOBP, TRMT44, TSC22D1, TSEN34, TSKU, TSPAN1, TSPAN12, TSPAN15, TSPAN17, TSPAN32, TSPO, TSPOAP1,
TSTD1, TTC23, TTLL6, TUBA1A, TUBA1B, TUBA1C, TUBB, TUBB6, TUBG1, TUFT1, TXNDC12, TXNDC17, TXNIP, TXNRD2, TYK2, TYMS, TYRO3, UBA52, UBA7, UBAC1, UBB, UBC, UBE2B, UBE2L6, UBE2Z,
UBE3B, UBL5, UBXN11, UCK1, UGT1A3, UGT3A2, ULBP3, ULK1, ULK3, UNC45A, UNC5B, UNG, UPK3B, UPK3BL1, UQCC3, UQCR11, UQCRQ, USP18, USP25, USP4, USP6, VANGL1, VANGL2, VASN, VASP,
VAV3, VCY1B, VMP1, VOPP1, VPS26C, VPS72, VSIG10L, VSIG2, VWA7, WBP11, WBP4, WDR1, WDR25, WDR44, WDR45, WDR76, WDR83OS, WNT9A, WTAP, XAF1, XAGE1A, XBP1, XDH, XPC, XRCC1,
YAF2, YJU2, YWHAH, YWHAQ, YWHAZ, ZACN, ZBTB16, ZBTB32, ZBTB5, ZBTB7A, ZC3H12A, ZC3HAV1, ZCCHC24, ZCCHC3, ZDHHC16, ZDHHC18, ZER1, ZFAND2A, ZFP36, ZFP36L1, ZFP36L2, ZFTA, ZFYVE19, ZG16B, ZIK1,
ZNF101, ZNF134, ZNF18, ZNF197, ZNF205, ZNF211, ZNF232, ZNF267, ZNF32, ZNF367, ZNF385D, ZNF467, ZNF541, ZNF544, ZNF579, ZNF589, ZNF598, ZNF616, ZNF618, ZNF629, ZNF664, ZNF707, ZNF76, ZNF772, ZNF875,
ZNFX1, ZNG1F, ZNHIT1, ZSCAN29, ZSCAN5A, ZSWIM3, ZW10, ZWINT

Down-regulated or lower (1366):
TM9SF3 UBL3 ASPM PIKFYVE RO60 TMEM131 AP4E1 AFF4 TTC3 ALAD YTHDF3 TOMM70 ZNF148 THEMIS2 LPP RICTOR H2AZ2 ITSN2 BMP2K SAXO1 DDX6 RNF38 HECTD1 XIAP MTCL2
USF3 PPP6R3 ATP5F1A SCAMP1 IKZF3 CHIC1 STXBP5L CDK19 CUBN CLEC1B FJX1 HCFC2 FRAS1 HSPA6 FAM8A1 CAMSAP1 TMTC4 NME1-NME2 WASF1 RBMS1 LAMC1 KLHL8 PM20D1 APPL1 PHF6
NUCB2 PUM2 SLC22A13 CPEB4 IMPDH1 PPARGC1B ADAM10 FGD4 ANP32E OSBPL1A LMBRD2 CHML SGPP1 MEX3C EDEM1 ZNF662 APP HPS5 HSPA12B WNK1 CLOCK PIK3CG GPR137B PDPK1 ZBTB21
SLC9A7 EOGT FNDC3B PPP2R1B KLHL28 KCNAB2 UBE2W CNOT1 LIMCH1 PRKCSH RAB11FIP2 AJM1 TRPM7 NAV1 TCL1B DICER1 TOP2B MYO6 CCNG2 CERT1 TOMM20 EVI5 COQ8A STEAP2 TNRC6C
GGN SLC25A6 AP1S3 MGA NR1D1 USP47 ATRX EP300 PGM2L1 HSPH1 STK17B CLASP2 GPD2 CD2AP SRSF6 VPS13C B4GALNT2 PKN2 CMTM4 ZBTB11 DCTN4 KIAA0232 NDUFS1 MAP1B NHLRC2
RBM39 SLC16A2 ESF1 ACSM2B AIDA FAM111A PROC DDX3Y RAB3GAP2 CRTAP ZMYND11 IL1R1 HBS1L MORF4L1 KLHL15 ABAT CUL5 KBTBD11 AZIN1 AKAP12 CREB1 MBLAC2 ARC TNS1 CASD1
PRUNE2 TMEM170B SETDB2 LYSMD3 RASD2 HNF1B SLCO4A1 GPR180 PTPN4 REEP3 POLK PRKX ATE1 ROCK2 FAM120A MKLN1 CDC42BPA SLC43A1 TTC21B FOXRED2 KIF21A TFRC LPGAT1 LRPPRC UBR1
ASAP1 PIAS2 MYH10 CHD1 WDR36 SKIC3 PGR AP1AR FAM117B SLC5A5 ERCC4 SINHCAF SECISBP2L CFAP126 ZC3H13 CD300LB DPY19L4 XPNPEP3 METTL15 MBTD1 ABCE1 GBA2 MYO10 AGPAT5 ASB13
ATP6V1D RB1CC1 SHPRH MAP7D2 IRGQ ZYX BAZ2B SHANK2 PLEKHH1 REST KIAA1549 CIPC CRYBG3 SLC39A10 TNRC6A SPRED3 IPO8 REL SFT2D3 TEX10 SLC20A1 SLC47A2 ZNF77 PUM1 MYO5C
ATP6V1B2 ZBTB37 ABHD18 SLC35F6 FOXN2 PCYT2 EFR3A ESYT2 MYCBP2 SLC6A6 SBNO1 RBM26 TARS1 OR4D9 SERINC3 ARSD PTEN RAD50 LAMP2 LMBR1 SPOPL CKS2 LYRM7 TRIM33 UAP1L1
DIP2B B4GALT6 PFKM SLC30A7 PTAR1 ATL2 MOB1B LAMA4 DUSP8 SLMAP SEMA3C IL6ST MPV17L TMEM185B TMEM63C PABPC1 SLC35A4 LEPROTL1 RGPD8 PRXL2A TMEM181 SLC36A1 CAPRIN2 TXK FRS2
NBPF20 NCOA2 WASF3 ALKBH5 PER1 CSRNP3 FZD5 LATS1 BNC2 HYCC2 GAN IGSF3 ANKS6 GLP1R PER2 ANKRD13C KLHL11 ASH1L RAPGEF6 NRIP1 USP46 ZMAT3 DCAF7 HERC1 ITSN1
SLC22A15 TNRC6B CDC73 MTMR4 LNPEP RRH EDEM3 FGF18 VMA21 IVD KMT2C IARS2 KIAA1958 CHDH NUFIP2 PJA2 TMEM120B RALGAPA2 MICU3 HIPK2 PPP1R15B TRNT1 SGPP2 JMJD1C EPB41L4B
LNPK SCML1 WDR82 EGFR EIF2S1 SLC25A24 CPLANE1 RCOR1 CYP1A2 SLC25A36 SEMA3G PCDHGA1 CCDC91 SLC35B4 TOGARAM1 OSTM1 ZNF24 ZFX HMBOX1 MBNL3 NSD1 FNIP1 SLC35F2 NOPCHAP1 CEND1
PPM1H TLK1 PPARA ACSL1 MARK3 ZCCHC14 EAF1 RORC NBPF26 TNFAIP2 NTNG2 SYNE2 ITPR1 ARFGEF2 KDM3B STUM HOMER1 ARG2 NFAT5 GOLGB1 SCAI GNG12 PGLYRP1 RNF144B LRIF1
LARGE2 FAM20B ZNF621 KCNJ5 FASN FTH1 WDR3 CILK1 AKAP11 PIK3C2A LARP4B BRCC3 PSEN2 ARIH1 ARFGEF1 MANEA SOS1 MAFF SENP5 PIGU TBCEL EML6 SYNGR2 NUDT3 HIVEP2
SH3BP4 RALGAPA1 IPMK MYH2 EXPH5 NLRP7 LSMEM1 SLC12A2 MAOA LSM11 C13orf46 PLEKHM3 SLC38A12 ACBD5 VWA3A AGO2 IRS2 KBTBD7 SGPL1 SLC4A10 IRF2BP2 PHTF2 GSK3B ANK3 ANKRD50
FERMT2 BDP1 ARB2A TAB3 CLCN5 KIF5C ZNF275 BTBD7 DSCAM SLC29A3 SYNJ1 MAT1A PTP4A3 DUSP2 PFKFB2 SESN2 KDM5B PPP4R3B ACVR1B SOX8 RTN4 KIDINS220 SGK3 ATP2B1 SVOPL
PHF20L1 STPG4 ANKRD46 TBL1XR1 NBPF15 DIAPH2 ZBTB38 LNX2 PHKA1 CDK8 CROT LRRC8B FZD7 CUL4B ZDHHC20 ZNF106 ANKRD13A SLC26A2 MAVS EIF4B PTPN3 DEPTOR NOTCH2 BLTP1 FBN2
ZZEF1 E2F3 KNL1 ATAD2B MTMR9 GNB4 SLC19A2 ZMIZ1 CREBRF EPG5 RNF19A LGI2 NUP50 ITPRID2 ARID4B PDK3 GOLGA8B PRKDC CCDC14 SCML2 MAPK1IP1L LIFR TUBB2B PRRC2C TBC1D15
TXNRD1 SCLY TINCR UTRN ZDHHC21 HSPBAP1 DCAF17 UBAP2 RASSF8 ARL6IP1 CHD9 ZBTB20 NUP58 MARS2 ALMS1 JCHAIN RANBP2 HEATR5B FNIP2 NR2C2 NBPF19 RBM15 SMAD2 ANKRD17 FYCO1
FMC1-LUC7L2 DGCR6L N4BP2 FAH FRYL ATP7A GFM1 SLC16A1 BEST1 BCLAF1 PALS1 CFL2 SLCO5A1 PRRC2B GPATCH2L ZNF556 SMAD5 FEM1C GLS2 LMLN STK4 ERC1 SON PARD6B VDAC1
LOC102724428 CBX5 FITM2 GPR142 AKAP9 WDR7 RAB3A SMIM18 CBLL1 CAPZA1 IBTK NR1D2 SLC4A7 WASHC4 FAR1 RLIM BHLHE41 NF1 GOLGA8A RNF213 BLTP3B LMBR1L NAIP DCUN1D1 SREK1
CERK ALDH1A3 TUBB3 DYNC1H1 RABGAP1L NUP210 CENPF EIF3A IQSEC1 HSPA9 MTX3 SASH1 MAN1A2 GNPNAT1 CLCN4 CEP97 ATRN PDXK PRKCA HEATR5A RPS6KA2 SLC35G1 GFOD1 ZBTB25 SERPINA2
COASY MPP7 FBXW8 DSG2 BRAF ZNF292 RPS6KA3 DDI2 RGMB SELENOI FBXW11 ZBTB24 ABCD3 GDF11 ASXL2 PLBD2 GCC2 ELOVL5 TUT4 SPRYD4 CARNMT1 HLTF TRIM37 FOXO3 GPR63
PPM1L ATP11B MSN HELZ GPD1L SLC7A11 KPNA2 INTS2 PBRM1 PDCD4 RERE KMT2A ARHGAP5 MED13 HUWE1 KMT2E DAAM1 AHCYL1 B4GAT1 FUBP3 ZNF507 ZYG11B MARCHF6 EEA1 NUP153
ALPK3 GOLGA8R TRAK2 ALDH6A1 GTF2A1 DCPH1 CCDC112 HNF1A FIG4 SFT2D2 SEC22C DOCK7 OAF GADD45B STT3B WSB2 CACUL1 HAPSTR1 MBD4 UBR3 ICE1 IDH1 POTEH SRSF1 ADAM12
UBR5 GOLM2 KLF9 ARSK SMG1 ZBTB41 SEC23A MYO9A AGAP6 RDX OR2A42 SLC5A2 TMEM123 TPP2 ITGAV IFT80 VEGFB TBC1D20 OGA NPIPA8 HP1BP3 MSANTD3-TMEFF1 KLHL42 MUC2 KIF1B
PGAP1 PARP4 TRIM44 ZNF532 TTYH2 MINDY2 TNKS2 LRIG2 SEC63 ZFYVE9 VPS41 BRWD1 DGKH NKX1-2 CPNE9 SLK SLC22A16 RRAGC DYNC2H1 NEMF ATP13A3 BPNT2 ACD ST3GAL3 SNRNP200
PRKCI GPR155 MBNL2 ZBTB34 SIRT1 RNMT ZFHX4 ZNF699 ANKRD44 RIOK3 FBXO30 MTMR1 AAK1 SORL1 ZFR ASDURF MYO5A CYP4V2 HOOK1 RAB21 UGT1A7 TMPRSS4 PHF3 USP2 LANCL1
VPS13D TRAPPC8 ST6GALNAC4 SPCS3 S1PR3 ARHGEF12 LONRF2 NLN DST VPS13B VPS50 FBXO28 ARL8B HOMER2 KIRREL1 BPTF CEP350 GASK1B SETX TXNDC16 SNX16 TTBK2 LARP4 CLMN ACCSL
DOP1B GALR1 NXPE3 SMARCAD1 CNTNAP3C DENND5B NPC1 TEAD1 TMEM144 INSIG2 STON1 YPEL2 PKD1L3 HERC2 MKI67 VCL PDLIM5 WDR26 CSNK2A2 IPO7 NKTR LAMC2 HACE1 RABEP1 USP54
PPP3CA TACC1 YLPM1 CCNT2 AP1G1 SORBS1 ARFGEF3 CDC42SE2 ACAP2 CYB5D1 ANKRD10 CD300A C5orf24 POLR1A BOD1L1 RNF103 DLG1 OGDH LRBA PANK3 EXOC5 ARHGAP11A RIMBP3C FAM91A1 PCSK5
LRIG1 ALOXE3 IL17RD SLC35F5 ABLIM1 OSBPL8 FLNB SPRING1 CA13 MYSM1 OBSCN MIB1 RSF1 MBOAT2 TMEM64 UBE4A PIGM KITLG KIF3A NEDD4 SACK1B NAA15 BAHCC1 DAGLA DNAL1
PDS5A ADGRV1 ENAH YOD1 NIPA1 MEF2A MPHOSPH9 PRKAA1 HBEGF MDN1 CPSF2 ASCC3 LMTK2 NPIPB13 BTBD1 NPIPB6 EIF3L BRWD3 ALOX15 ANLN ZNF573 SPDYE3 ECT2 ZNF546 IPO5
FAM222B SLC7A5 TP53INP1 GDPD1 MBTPS2 NID2 GPNMB ELMOD2 RPAP3 TIMP2 EIF5A2 GOPC ACSS1 PRPF8 NFIX UGGT2 ERBIN ATG2B ADAM9 CHORDC1 CLCN3 MAP2K6 USP9X FAM168B WDR17
APLN TRIM23 OSER1 DOCK5 YTHDC2 WDFY3 HIF1A KLHL29 ZFYVE16 SAMD8 MSMO1 BACE2 LYST SCAF8 HOXC13 NOTCH2NLC THOC2 NIN SLC25A32 CNOT6 LPL USP12 HIPK1 SACK1G DMXL2
ALDH3A2 TENT5C GMNN DIS3 CLN8 ATP1B2 CAMSAP2 SPIRE1 ABCC4 HOOK2 MANBA NPIPB7 ATOSA KIF13A PMS2 WDR35 TRIM2 PAQR3 HRK GMFB FOS NBEAL1 RC3H2 RGS7BP PDZD8
SENP7 RHOU LDHB CDSN WASL GNL3L PTCH1 STAG2 DPY19L3 NBPF12 VPS4B SLC30A4 ASPH DESI2 TBC1D5 KLHL21 HMGA1 VWA2 ANKRD12 HACD2 SPON2 SOCS4 ITGA6 MYC SYNE3
PPTC7 POU2F1 UVSSA AIMP2 PRKCE SMC1A SPG11 SUCO NBPF14 UBN2 ADAM7 USP34 YRDC GDNF GSE1 ARHGAP12 RALGAPB IGSF9B NCOR1 ANKRD16 TWF1 STK26 NPIPB3 AKAP5 ARL5B
ERVH48-1 RHOB CPNE3 GAL3ST3 LRRC58 TET3 IREB2 DNASE1L3 SMCHD1 ARHGDIB AMIGO2 AGO3 DLAT UTP15 DENND6A HIPK3 KATNAL1 NEDD4L SLC17A5 PAIP2B THRB GAS2L3 DOCK9 QSER1 ETNK1
ZNF451 RAB3D SCAF11 GM2A GOLGA4 NKIRAS1 SACS CNOT6L THAP1 MATN2 SLC7A2 ATL3 AASS SREBF1 LEMD3 CEBPA FZD9 UBXN7 CCNL1 GUF1 TPR PHC3 PCMTD1 MDM4 SEL1L
PPFIBP2 OVGP1 DNAJC11 RCBTB1 GCLC RAPH1 HOXC8 NPIPB12 TMEM161B KLHDC8A C8orf44-SGK3 C2orf69 SATB2 KIAA0825 RPTOR SMARCA2 CSDE1 NIPBL LARP1B PRKACB SNX30 ZFAND5 FAT1 WDFY1 ADGRA3
VPS54 BCL9 HIVEP1 SF3B1 MCUR1 TCERG1 APMAP AASDHPPT DDIT3 RBM25 MYLK ANKRD29 WDR87 ZMYM2 JMY DLX2 ELOVL7 PDS5B SQSTM1 DMXL1 TMEM167A SDE2 ZNF780B ULBP1 UHMK1
TLCD4 ERN1 PHF20 AGFG2 ABCC12 NRP1 SACM1L EGLN1 TUG1 TGFBR1 DDX56 RMND5A SERINC5 MBNL1 ABCA13 CIART STEAP3 PROX2 OXCT1 TARBP1 USP36 USP7 FBXW2 RNF6 E2F5
DPP8 UTP20 APOOL TMEM168 ASAP2 PCBD2 DHX36 INTU SETD2 BIRC6 FMNL2 SOS2 SLC11A2 OR2AT4 ZBED6 CUL3 EGFL7 PURA DENND4C USP15 BNIP3L FSD1L C6orf120 KCNQ5 LIG4
NCR3LG1 MAN2A1 KAT6B ACACA AFMID MMP12 MAN1A1 CD46 DHX15 DNAJB14 HPSE TAOK1 ALG3 LPIN1 PLXNC1 KLF15 EGR1 KLHL9 NLGN3 SLC9A2 SLC38A2 NEK7 MSI2 USP48 UGGT1
RFX7 ACTR2 FAM234B BEND4 PIK3CB IFRD1 UBE2G2 SLC5A3 SETD5 RLF KLHL36 KMT2D RAB10 GHR RPS6KB1 RIC1 NPIPB11 CLTC NUDT19 MAP2K3 LIN7C TENM1 TJP1 IGIP PCNX4
UBE4B PKP4 TASOR2 LCORL LYPLA2 GDPD5 MEST MTUS1 AK4 NBEA USP24 ZNF644 DIO3 KIF5B VPS13A DPH1 MAP3K21 FGF23 BMPR2 TRPV6 TET2 RC3H1 IRS1 CCND1 ACR
NAA50 DNAAF5 PPP1R14C TBC1D14 CNOT8 TMEM245 KLHL24 CCDC186 ATM PCP4 TRIO ADD3 KBTBD6 SRFBP1 USP9Y ATP11C NAA30 BIVM BBX HOOK3 SEC23IP INO80D MTMR6 TOX4 PCM1
IFT88 KLK6 WDR12 CD160 VAPB SLC25A45 PIK3R2 DCP2 ARMH4 FHIP2A PIK3R3 VSIG8 XRN1 PPFIA1 DENND1B RAPGEF3 AVL9 REV3L PRRC2A PDZD2 IARS1 SPNS1 LTN1 GABRB3 PHACTR3
PLD6 MMP16 HSD17B14 VCPIP1 MON2 MIGA1 CPOX NUCKS1 NBPF10 PPP1R12A TRAM2 DPY19L1 UBE3C NUDT4 CMYA5 MRGPRE WDR43 WWP1 PAWR XPO4 ZNF770 ZNF654 ABCC1 SESN3 NPIPA5
RAB17 PDHX TNPO1 TRIP12 MRTFB ROCK1 SMIM13 PHIP LRP8 NPIPB4 SYNGAP1 RBM24 TENT4B QTGAL TSC1 NOL9 KDM1B POLR3G RGPD6 NPIPB2 SHH PRPF38B INPP4A ZKSCAN1 NPIPB5
NRAS ATP11A ITGA2 SLC39A8 HEATR1 LYPLA1 MIA3 NAA25 MAPRE2 B3GALNT2 SCARB2 SYCP3 SCD AHCTF1 CAMK1D MCL1 SLC38A1 ARPP19 ENPP4 CFAP97 AGAP5 ITGB1 XPOT CSPP1 SEC14L1
SNTB2 MPG RHOT1 KIF14 PKIB FAM246C ZDHHC17 SEPTIN11 FAM180A FLCN LRRC37A2 ATP8B1 FOSB TBC1D10C TRIP11 NSD3

Gene list: GSE150895,GSE150896 0 V 1 ENZALUTAMIDE HUMAN
Study: GSE150895, GSE150896
